Organism: Homo sapiens
Source: Harmonizome dataset LINCS L1000 CMAP Signatures of Differentially Expressed Genes for Small Molecules
Set type: small molecule perturbation
Association: gene-small molecule associations by differential expression of gene following small molecule perturbation
Measurement: gene expression by L1000 assay

Increased expression (14):
- ACSL3 (acyl-CoA synthetase long chain family member 3)
- ANKRD10 (ankyrin repeat domain 10)
- ARHGEF2 (Rho/Rac guanine nucleotide exchange factor 2)
- DDIT4 (DNA damage inducible transcript 4)
- DHCR7 (7-dehydrocholesterol reductase)
- FADS1 (fatty acid desaturase 1)
- FADS2 (fatty acid desaturase 2)
- FASN (fatty acid synthase)
- H1-0 (H1.0 linker histone)
- HMGCR (3-hydroxy-3-methylglutaryl-CoA reductase)
- INSIG1 (insulin induced gene 1)
- SLC44A4 (solute carrier family 44 member 4)
- SYBU (syntabulin)
- XBP1 (X-box binding protein 1)

Decreased expression (1):
MYBL1

Gene set: BRD-K58479490_-666_HT29_6.0_h_10.0_um
